# Mechanistic Rationale Pre-B Hts GSE53683 1

Organism: Mus musculus
Source: Enrichr library RNAseq Automatic GEO Signatures Mouse
Set type: genes differentially expressed between conditions of a GEO RNA-seq study

Up-regulated or higher (250):
1600014C10Rik, Abhd6, Acot11, Acss2, Actn1, Actr3b, Adamtsl2, Adrb2, AI467606, Aim2, Aldh1a7, Aldh4a1, Ano3, Anxa4, Arhgef10, Arid5a, Armcx2, Ass1, Atp13a5, Atxn1, Bmf, Bst1, Calcoco1, Casd1, Castor2,
Cbln1, Ccdc91, Ccdc92, Cd2, Cd55, Cd80, Cd82, Cdc42bpg, Cep15, Ces2g, Cish, Clec4f, Cln3, Cmtm6, Col5a2, Cpe, Cpne2, Csnk1e, Ctla4, Ahrr, Cyp4f17, Cytip, D630023F18Rik, Dcun1d3, Desi1,
Dll4, Dntt, Dok4, Dtx4, Dzip1, Eeig1, Efna1, Eif1ad7, Emb, Emp1, Ephx1, Epsti1, Erbb3, Fads3, Fam169b, Fbxl16, Fbxo32, Fcgr2b, Fcrl6, Fosb, Foxc1, Gaa, Gab1, Gabarapl1, Gbp2,
Gimap8, Glipr2, Glis3, Glyctk, Gm11385, Gm12070, Gm13167, Gm21970, Gm2a, Gm43552, Gm4924, Gng4, Gnpda1, Gpr18, Gpr55, Gstm7, Hexa, Hmgcll1, Hoxb6, Il2ra, Inka2, Inpp5k, Insyn1, Iqcg, Jun,
Klhl7, Kmo, Laptm5, Large1, Lck, Ldaf1, Lgals3bp, Lrp11, Lrrc28, Lrsam1, Ly6f, Lysmd2, Lysmd4, Matn1, Mdfic, Meak7, Micall2, Mmp11, Mob3a, Mocs1, Mturn, Mycl, Nabp1, Nckap5l, Ndn,
Nrxn2, Nt5e, Nuak1, Otog, Paqr8, Parp3, Pcdhb14, Pdcl, Peg12, Per3, Phactr1, Phf11b, Pirb, Pirt, Plek, Plekha7, Plekhb2, Plin3, Plk2, Plxdc1, Pmepa1, Ppfia3, Ppm1h, Ppp1r21, Ppp2r5b,
Ppt1, Prickle3, Prok1, Pros1, Prss30, Ptpdc1, Rab19, Rab31, Rab32, Rbpms, Rell1, Retreg1, Rfk, Rimkla, Rin2, Rnd3, Rps6ka1, Rps6kc1, Rtl8a, Rtl8b, Rtn1, Rxra, S100a11, Satb1, Scml4,
Scpep1, Sdc3, Sdr42e1, Selenop, Sema4b, Serpinb9, Serpinb9c, Serpine2, Sesn2, Sgk3, Slc16a13, Slc17a8, Gda, Slc25a20, Slc25a53, Slc2a6, Slc2a8, Slc49a4, Slc4a8, Slc66a3, Slc9a2, Smoc1, Snn, Snx10, Socs3,
Sp140l2, Spib, Spsb1, Stk38l, Stxbp6, Sulf2, Sult2b1, Sytl4, Tcf7l1, Tcn2, Tgtp2, Tmbim1, Tmem100, Tmem140, Tmem163, Tmem184b, Tnfsf13b, Tnfsf4, Tnip1, Tnip3, Trim30b, Trim34a, Trim7, Trp53inp2, Tspan31,
Tspan8, Ube2h, Ugt1a7c, Usp35, Vamp7, Vopp1, Vsir, Xkr6, Zbp1, Zdhhc14, Zdhhc2, Zfp182, Zfp268, Zfp518b, Zfp52, Zfp53, Zfp750, Zfp759, Zfp783, Zfp799, Zfp873, Zfp874a, Zfp948, Zfp992, Zyx

Down-regulated or lower (250):
2700099C18Rik Abca9 Abcb6 Abcg1 Adgre5 Ak4 Aldoa Amd1 Ankrd37 Arhgap19 Arhgap22 Arhgef9 Asb2 Asf1b Asns Aurkb B3gnt5 B9d1 Bcat1 Bfsp2 Bhlha15 Bora Bub1 Camk2b Cars1
Ccna2 Ccnb1 Ccne1 Ccne2 Ccnf Cd22 Cd244a Cd248 Cd302 Cdc25b Cdc25c Cdc45 Cdc6 Cdca5 Cdyl2 Cenpi Cenpn Cep55 Cgnl1 Chaf1a Chek1 Chst14 Chtf18 Ciart Ckap2
Ckap4 Clec12a Crhbp Cst7 Cul7 Dbf4 Dennd3 Depdc1a Depdc1b Dhfr Dkk3 Dnajc6 E2f2 Ehd2 Emid1 Endou Eno1 Enpep Eps8l1 Ets2 Fam217b Fam72a Fancb Fbxo5 Fcrl1
Fgl2 Fhip1b Fignl1 Fkbp5 Frmd4b Gatm Gldc Gm13882 Gm14681 Gng12 Gpc2 Gpr12 Gpsm2 Gramd2b H2ac13 H3c2 Hirip3 Hmgb3 Hs3st2 Hspd1 Htra3 Icam2 Igfbp4 Ighv5-2 Il33
Incenp Islr2 Itga5 Itgb7 Itih5 Jcad Kbtbd6 Kctd15 Kctd17 Kif15 Kif23 Kif2c Kifc1 Kpna2 Lcp2 Lgmn Lgr5 Lig1 Lipt2 Lmnb1 Lmnb2 Lonrf1 Lpxn Mad2l1 Magi1
Map2 Marchf8 Mcm10 Mcm3 Mcm5 Megf6 Melk Mettl27 Mgarp Mgll Mgmt Mgst1 Mogs Mtfr2 Mthfd2 Mybl2 Myt1l Nat10 Nat8f4 Ncapd2 Ncaph Ndc1 Ndc80 Neil3 Nim1k
Nsl1 Nsun2 Nuf2 Nusap1 Oip5 Otud1 Pard3b Pbk Pbx3 Pcdhac1 Pclaf Pcx Pcyt1b Pfkl Pfkp Pgam1 Pgk1 Pif1 Pkm Plk1 Plxna3 Pole2 Polm Ppm1e Ppp1r13b
Prdm8 Prim1 Ptgs1 Pygl Racgap1 Rad51ap1 Rad54b Rasa4 Recql4 Rgs18 Rrm1 Rrm2 Rsph9 Rtkn2 Sack1d Sapcd2 Cd36 Scin Selenbp1 Sertad4 Sgms2 Spp1 Shcbp1 Shmt1 Sirpa
Ska3 Slc15a3 Slc16a1 Slc16a3 Slc22a15 Slc2a1 Slc37a1 Slc37a4 Smtnl2 Sox13 Spag5 Spdl1 Spint2 Spns3 Srpk3 Ssc5d St3gal5 Suv39h2 Sypl1 Tbc1d2b Tdrkh Tex2 Tfpi Tm7sf3 Tmem108
Tmprss3 Tpi1 Tpx2 Traip Trap1 Trim5 Trim59 Trip13 Trmt9b Troap Tubb2b Tyms Uaca Ubash3a Ublcp1 Vill Wdr90 Xbp1 Xlr4b Yes1 Zan Zfp367 Zfp518a Zfp768 Zfp827

Study: GSE53683
